BRD-U04166717_-666_MCF7_6.0_h_10.0_um
Homo sapiens, Harmonizome dataset LINCS L1000 CMAP Signatures of Differentially Expressed Genes for Small Molecules

Set type: small molecule perturbation
Association: gene-small molecule associations by differential expression of gene following small molecule perturbation
Measurement: gene expression by L1000 assay

Increased expression (25):
1060P11.3, ADIRF, ARL4C, CCN2, CD24, CFB, ENPP2, FBXL12, FHL1, HMGCS1, IGFBP5, INSIG1, JAG1, MTSS1, OBSL1, PCK1, PCK2, PRSS2, PRSS3, ROBO1, RUBCNL, TBX3, TNFAIP3, VEGFC, VLDLR

Decreased expression (22):
DNAJC9, HOPX, NUP85, CENPU, GCLM, TCN1, LYPLA1, CDC45, COG2, HSPA1A, POLE2, GINS2, NQO2, BRCA1, ATF5, HTRA1, COL3A1, CXCL14, CD58, RAD51C, GGCT, PCNA
